# SNX16

Organism: Homo sapiens
Source: Harmonizome dataset LINCS L1000 CMAP CRISPR Knockout Consensus Signatures
Set type: gene perturbation
Association: gene-gene associations by differential expression of gene A following perturbation of gene B
Measurement: gene expression by L1000 assay

sorting nexin 16. This gene encodes a member of the sorting nexin family. Members of this family contain a phox (PX) domain, which is a phosphoinositide binding domain, and are involved in intracellular trafficking. The function of this protein has not been determined. This gene results in three transcript variants encoding two distinct isoforms. [provided by RefSeq, Jul 2008] (NCBI Entrez Gene Database, 64089)

Increased expression (249):
GAPDH, GNAS, FGFR1, ADGRF5, PRDX2, LGALS1, CD93, ARID4A, A2M, OLFM1, COL4A3, SFTPB, CYP4B1, C7, SFTPA2, PBX1, RPS4Y1, NFATC3, PDGFC, ARNT2, NES, SFTPD, CPOX, CDCA4, LGALS13,
BST2, LMO3, DNMT3A, TIMP1, SFTPC, MGP, ALDH1A2, PLAT, NPTX2, CYP2B6, KIF20A, ANXA6, HBB, TMEM204, KLHL23, NID1, SORL1, F2R, SRGN, ERLIN2, SYNGR3, TMSB15A, SALL2, HMGB1, ARHGEF40,
MYH11, NCAPD3, MSLN, GUSBP3, PHLDA1, LAMP3, PLPBP, MAGEA3, RPN2, MPO, CD302, BCHE, TAL1, ATXN1, HOPX, SEMA4C, FAM120A, POLE2, TACC1, DPYD, BEX1, ANKS1B, FKTN, FADS1, SPARC,
SRP9, EPN2, HIP1, GGH, ZBTB20, FXYD6, SUSD4, ENTPD1, ARMCX2, FZD6, UBXN7, DCAF10, RBM3, ESR1, SDHD, DDHD2, SCGB1A1, CACNA2D2, VPS28, CADPS2, FOXF1, SLC2A4RG, DNAJC12, RUFY2, SRSF1,
HYOU1, ANO1, SOBP, KDM5D, KIF14, WFDC1, PGAP1, PRKDC, EPOR, ATP5MC2, LSM5, RAPSN, NFIB, PTPRN2, C4BPA, PKIA, CD40, SIRT3, STON1, CDC7, LRP4, USP10, PDIA3, CIT, SCNN1A,
PLN, LAPTM4B, COX7B, EIF1AY, PCLAF, CSAD, CDKN2C, LRRC37A3, SPAG16, IFITM1, CANX, IVD, CCND2, IL27RA, COL4A5, GNE, PDZD2, CLDND1, RPS17, RAD23B, MDFIC, HMGB3, RO60, APLP2, XPO7,
THYN1, ESD, PCMTD2, TNFSF13B, MEX3D, FZD10, ASAP1, RAPGEF5, FEZ1, ITM2A, SEZ6L2, PRKCA, CHKB, SMARCA1, OIP5, SERPINB9, KIF18B, ASF1A, SUZ12, ADGRL2, NKX2-1, SLC39A6, TYROBP, HMG20A, ACAD8,
EIF4G1, RNASE6, PCYOX1L, PNMA8A, HGSNAT, RNF144A, NUP85, TRIM14, RNF38, SLC35E2B, PTCH1, RRM2, PCP4, NPTX1, RPL13, FSTL1, UBB, ANOS1, LMNB1, MAGEA12, DPYSL3, MERTK, MOXD1, SMC2, ZNF516,
ATP5MC3, MATN2, TCIM, INSIG1, PRR11, LARS1, ADRA2A, CCL14, KAT2B, SKIC8, ADAM9, DEGS1, PCGF2, PEG3, PIK3C2B, GALNT6, CLEC11A, MNAT1, SIX1, ID1, DAP, CEACAM5, ATP5PD, ARG2, DAZAP2,
NDNF, ABHD18, FBXW2, ANGEL2, ORC1, PFDN4, TAF9B, DLK1, AKR7A2, IPO9, NLRP2, SNX1, HMBOX1, IDS, CNN3, SLC35A5, TBL1XR1, COPS4, GREB1, PDE8A, BARD1, TNS1, KCNK3, HDAC3

Decreased expression (249):
LTF, AMDHD2, CRYAB, DSP, AKR1C3, KRT14, CHEK2, AZGP1, ADM, PERP, H1-2, MAP7, EIF5A, LCN2, LGALS4, C3, SOX9, VNN1, GPNMB, AKR1B10, CYBA, CCL20, CFB, TPD52L1, C1S,
CLTB, PLA2G2A, GADD45A, PITX3, MFAP5, PDE4DIP, NNMT, BIK, PLAAT3, SERPINB2, ADAMTS1, STC2, LIMK2, GPX2, FTH1, SOD2, CSTA, PFKFB3, AKR1C2, RND3, NDRG1, CA12, TCN1, MBL2, HSPA1A,
EREG, RCAN1, TNFRSF12A, PI3, TUFT1, AKAP12, AKR1C1, IGFBP6, AEBP1, F2RL1, MYOF, CYP1B1, LOX, POLR2D, KLK5, GPX3, JMJD6, KLK10, NRCAM, CA2, KRT17, HMOX1, HTRA1, SLPI, NAMPT,
LUM, HMGCS2, KLF5, TPSAB1, TAX1BP3, AK1, MYRF, KRT16, ITGB4, PLOD2, H2BC5, COMP, HSPA2, TNFAIP6, AKR1B1, CHI3L1, KLK11, TM9SF3, H2BC12, MAFF, ZNF91, KLF2, BIN1, ADAMTS5, OLFML2B,
PHLDA2, SNAI2, ANGPTL4, NUPR1, KANK1, WTAP, SAT1, NKX3-1, PDZK1IP1, JUNB, TUBA4A, KRT7, PPP1R15A, STC1, SFRP4, DCN, TSPAN8, LHFPL2, TSPO, MTCL1, CARMIL1, STEAP1, SLC1A3, UBE2L6, H2AC6,
EPHB6, RUNX1, GJA1, CEL, CNOT4, RARRES1, GALNT1, SERPINB5, KLF4, CXCL1, IGLL1, PARP12, NID2, GALNT3, IFRD1, MVP, AOC1, PPP1R1A, CEBPG, FOSL2, SLC39A14, APOL2, SPINT2, PYCARD, SLC25A14,
BHLHE41, GPRC5B, CDKN1A, PLAAT4, SLC38A1, CRISPLD2, PLK2, TFF2, EPCAM, QDPR, PTGDS, GBA1LP, CXCL8, ADAM12, APOL1, CP, PSMB9, AUTS2, TIMM22, AREG, LGALS2, TRAF3IP2, CTSD, IRF1, CXCL5,
CXCL3, SPATS2L, PLPP3, FOXD1, ADD3, KRT19, MMP7, KRT23, CAPN3, ZDHHC6, ZC3H12A, ARPC4, HSD17B2, TCL1A, AK4, SULT1C2, SERPING1, EDN1, ISG20, S100A9, CTBP2, S100P, DEPTOR, OFD1, PFKP,
REG1A, TRIM29, PPP1R3C, CRISP3, FOSB, PMP22, HSPB1, UGT2B28, ARG1, TIPARP, CYB5A, EFNB2, ASPA, INHBA, GSTP1, CLCA2, DNAJC2, CDH1, BLNK, KIAA0930, MAP1A, ATP6V1E1, PTK2B, GAS6, JUP,
APOL6, TPM1, DACT1, RHOD, SH3TC1, CCN3, DUSP1, MICAL1, KLF9, GRK2, MAD1L1, CDC16, C1GALT1, DNAJB2, SPATA20, POLDIP2, DEF8, MCM2, RIPK4, RRAGC, TDO2, STK26, CHI3L2, C1R

Link: https://ncbi.nlm.nih.gov/gene/64089
